Organism: Homo sapiens
Source: CM4AI KOLF21J CRISPRi Gene Perturbation Atlas, Harmonizome

Up-regulated genes (299):
GTF2IRD2, SIX2, ZNF835, RPS4X, ELF2, RPL19, SPDEF, FAM171A2, ATP6V0C, LARP7, ADGRG3, WEE2, KRTAP12-1, LOC124904542, NBPF12, SLC35D2, ADRA2C, NDP, PLEKHG7, RTN4RL1, PFN1, PXT1, SOSTDC1, SPTBN5, IRF8,
NIPAL4, PPIB, TALDO1, LRFN1, VEGFD, PSMB1, C2orf72, SNRPD2, LRRN4, OR5H2, C1orf74, GIPC3, NKAPD1, KRT10, DLST, KCNH4, DUSP6, SREK1, SARS2, RPRM, NUTM1, TOMM40L, SCN4B, DPY19L3, PSCA,
STKLD1, NMNAT1, H2BW1, CNOT9, CFAP119, CLDN5, SLC45A2, ANGPTL3, SEC61B, RPS18, BMP5, TRIM52, CANX, ZNF444, PRMT1, SVEP1, LRRC56, APOBEC3H, LIPJ, OR52N2, PGRMC1, AGTR1, SNRPF, YIPF7, UBE3A,
FAM167A, TCF21, LRRTM2, CCDC175, B3GNT3, TMEM147, ACKR1, GARIN6, TXNDC5, CATSPERQ, MEIS1, MYL5, DENND1C, AKTIP, KLHL35, TAL2, LCN12, TEX29, TMEM150A, ENGASE, SNX7, MAB21L1, CYP51A1, EPOP, SCG2,
TMEM165, CCNO, KLK2, ZNF724, THY1, DCDC2B, SMIM47, ITGB1BP2, PLPP5, TTC16, GPR149, TPPP2, GEMIN2, VPS37A, ZP1, RNF17, LDAF1, USP44, RBFA, GH2, SEC61G, FLNC, OR10H3, SNAP47, ZBED5,
RSKR, DNAJC12, OR51G2, ADH1A, SUMO2, TMEM79, OR5A1, BCAS2, RPS7, CCDC24, FHL3, KDELR2, DMP1, PPP3CB, BTBD16, SCT, EEF2, SPATA31G1, PSMA7, TCIRG1, SFRP5, F7, RPL28, PTGR1, TMC3,
TPTE, DUSP9, POU4F1, EEF1A1, ZNF582, SLC38A3, CEBPE, TBC1D26, OR56A3, AARS2, NDUFA13, PCSK7, GPR20, SERF2, INCA1, SOX30, EFCAB7, IGFL3, SLC25A41, DLK2, CATSPERG, FPGT, ACTB, HTR3B, TXLNB,
GRIN3B, ELOC, GRAPL, NR5A1, SELENOS, KCTD2, BPNT2, ATP5MG, RLN1, ZMYND15, WDR38, RPL35A, TANC2, RARRES1, TOMM20, PET100, NKD2, TRAFD1, ABCG4, RTN3, FBXO16, CHRNA10, CLEC4E, CAMK2A, ZNF35,
SH3GL3, MPL, PTAFR, LEPROTL1, CALU, TRAF7, SPMIP9, LRRC26, NOXO1, LOC124902436, PCDHB11, GCNT3, ZFP30, HORMAD1, SEC24D, RPS29, CYBA, TRMT112, RELB, RFPL3, SMIM43, SSR3, PSMA2, TMED2, CNTN5,
CPHXL2, SCNN1D, EIF3F, SLC29A1, TMC6, PCDHGB6, STT3B, CLXN, CFAP299, CCL15, SNAPC1, NDUFAF7, STT3A, TOGARAM1, COXFA4, F10, SLU7, IFITM1, PFKFB1, CMC4, OVCH1, FAM90A20, HCRT, NPIPB7, CORO6,
SCGB1A1, ASB9, EXOC3L1, KRTCAP2, PF4V1, INSC, TMEM39A, ZNF831, PDIA6, MFSD2A, SOAT2, ARL3, PCDH1, PGA5, H2AC25, ATP5IF1, LGALS7B, GALNT15, CHRNA6, ZSCAN5A, KCNIP2, TLR8, S100G, OXER1, EDEM1,
RPL5, LCN2, TRPA1, ODF2, KLHL34, RPS24, COPA, RANBP1, SMIM24, RPLP1, RPL9, IFFO1, RPS3, MAP3K19, SASH3, EDAR, CCDC178, HYAL2, HAL, TEX36, HTR1B, KCNV1, ZFP36, ATP6V0E1

Silenced gene: UFL1
